Organism: Homo sapiens
Source: Harmonizome dataset Tahoe Therapeutics Tahoe 100M Perturbation Atlas
Set type: drug perturbation
Association: gene-drug perturbation associations by differential expression of gene following drug perturbation
Measurement: gene expression by RNA-seq

Increased expression (100):
PTMA, AKAP12, PRELID2, RAB7A, RPS12, CCNL1, TMEM263, CSDE1, TPM3, NPM1, GBE1, BNIP3L, OGA, CAMTA1, TMEM165, BIRC6, SYNCRIP, TRA2A, RPS3, PUM2, HSP90AB1, TOP2A, KMT2E, ATAD2, CRY1,
NBAS, PDIA6, NIPBL, RPL37A, HIF1A, ARID2, ZNF292, NCAPG2, RAPGEF6, SF3B2, MYO6, SNX14, CHD1L, ARL6IP1, RPL6, PLAC8, WBP11, ACTR3, VAPA, GNAI3, NFKBIZ, SEC31A, H1-0, ARFGEF2, FOSL1,
ANKRD11, RPS2, WSB1, UBR5, H1-4, NEK7, HADHA, ERC1, SRPK1, ASPH, AP3B1, YTHDF3, ANKRD36, RAD51B, TBC1D15, WAC, TMEM39A, ARPC2, YAP1, GMCL1, CIP2A, NEMF, TMCC1, EFTUD2, TFG,
SUCO, TGFBR1, TNPO3, FNIP1, PSMA7, ARHGAP32, ALCAM, MIS18BP1, RPS7, CTDSPL2, STAT2, HUWE1, TPM4, PDS5B, SEC24A, NAMPT, CAPZA1, CD2AP, NEMP1, XPO6, FANCI, TRA2B, RAI1, NUP58, AK4

Decreased expression (100):
PABPC1, TXNRD1, EGR1, EEF2, GRAMD1B, GAPDH, THSD4, BPTF, VIM, EGFR, SMAD3, KTN1, CCND2, PRKDC, GPHN, IGF1R, EIF4G3, CANX, TFPI2, PTPRN2, EIF2AK2, LOC112694756, PHLDA1, YBX1, HSP90B1,
FBXO11, NF1, LRPPRC, RPL38, ZFAND3, FNDC3B, SLC2A3, PDE4D, THOC2, DDX5, RIMS2, SEMA3C, NACA, CCT6A, MTA3, SHANK2, ASXL2, SRRM2, HMGA1, ICAM1, OSMR, EML4, SENP6, THADA, SIPA1L1,
NSUN6, RPL5, EIF1, SMYD3, HMGA2, SRGAP1, CACNA2D1, KDM2A, RNF169, TRIP12, PTP4A2, AHNAK, NFE2L2, BMAL2, CSGALNACT1, NCOA7, ASH1L, TRIO, NHS, RPS4X, DNAH14, RANBP17, RPLP1, BICD1, ACTN1,
DENND5B, CBX3, RPL27A, BMPR2, AGAP1, ATF6, ASAP1, ZNF638, XRCC5, PTK2, HERC4, HSPA5, MYL12A, RPL8, PPP4R3B, TWF1, SLC38A2, SBF2, PKP4, SFPQ, HNRNPU, PPFIBP1, CCND1, TAS2R14, STC1

Set: Verapamil_NCI-H23
Verapamil perturbation in NCI-H23 cell line (Tahoe Therapeutics)
